Organism: Homo sapiens
Source: Enrichr library RNAseq Automatic GEO Signatures Human
Set type: genes differentially expressed between conditions of a GEO RNA-seq study

Up-regulated or higher (250):
AC027612.6 ACCS ACVR2B ADNP AGPAT3 AK2 AL928654.7 ALKBH7 ANP32B APRT ARHGEF19 ARL4C B3GALT6 BRD3 C17orf67 C6orf120 CBX5 CCR6 CCT3 CDK16 CDK6 CENATAC CETN3 CFAP97 CHD4
CHID1 CHML CMSS1 COL27A1 COPS6 COX7C CPAP CSKMT CSNK1E CSPG4 DAQB-143M3.10 DARS1 DDTL DDX1 DDX10 DDX21 DDX24 DHTKD1 DIMT1 DNAJC21 DNPEP DRG1 DSTN ECI1 EEF1AKMT1
EGLN3 EIF3A EIF3CL EIF3F EIF3L ELF1 EPHX2 EPRS1 ERP29 ESYT2 FADS1 FAH FAM86B1 FBXO36 FDFT1 FIBP FIS1 FKBP4 FOXH1 FZD3 GADD45GIP1 GCC1 GDF11 GOLGA8A GOLGA8N
GPT2 GRPEL1 GSPT1 GTPBP6 H1-2 HADHA HDDC3 HGH1 HIRIP3 HMGN1P38 HOXA10 HOXA9 HSD17B1 HUWE1 IDH2 IGBP1 IGF2BP2 IPO5 JMJD8 KAT7 KCNN4 KHK KIF2A LARS1 LDHA
LMNA LRRC75A LSMEM2 MAP7D3 MARK4 MBLAC2 MCMDC2 MCUR1 MDH2 MECR MED13L MEF2C MEIS1 MGMT MIMS2 MLYCD MMP2 MRPS12 MRPS18B MRPS7 MTIF2 MYL6B MYO1C NACA4P NAP1L1
NAT10 NEURL1 NHP2 NIFK NLE1 NME4 NMI NOC3L NSA2 NSDHL NSMF NTPCR NUCKS1 NUCLEOLIN NUDC OFD1 OGFOD1 OSBPL5 P2RY11 PABPC4 PALM2AKAP2 PARP15 PERP PEX10 PGGHG
PHLDA3 PNPLA2 POLR2E POLR3D PPM1G PRELID3B PRMT1 PSMC1 PSMD8 PSMG4 PTMA PUM3 RALY RARS1 RBIS RBMX RCCD1 RNASEH2A RNF187 RP11-449H3.3 RP11-561B11.2 RPL10 RPL13A RPL14 RPL27A
RPL28 RPL36A RPLP0P2 RPS14 RPS28 RPS3 RPS4X RPSA RSPH9 RTL8B SARS1 SATB1 SBF1 SERBP1 SET SF3B3 SFXN4 SH2D7 SMARCC1 SNX21 SOD1 SOX12 SOX4 SPDYE3 SPOUT1
SQLE SRSF5 ST13 STAG3L4 STK32C SYNC SYNGR2 TBC1D5 TCEA1P2 TCF4 TCP1 TIGD5 TLE1 TM7SF2 TMA16 TMEM161A TMEM8B TPM4 TRAF7 TRMT10C TTC19 TUBB6 TUFM TXNL1 TXNL4A
UACA UBA2 UBE2Q2 UBE2S UCHL5 URI1 USP48 VDAC2 VPS51 WDR43 XRCC1 YBX1 YBX3 YEATS4 ZBED4 ZC3H15 ZCCHC7 ZDHHC9 ZFAND1 ZFR ZNF114 ZNF195 ZNF275 ZNHIT6 ZRANB3

Down-regulated or lower (250):
ABCA1, ACE, ACP7, ACSL1, ADGRG3, ADM, ALDH1A2, ALOX5, ALOX5AP, ALPL, AMPD3, ANKRD22, ANXA1, APBB1IP, APP, AQP9, ARAP1, ARAP3, ASAH1, ATP6V1B2, ATP8A1, ATXN1, BAIAP2, BCL2A1, BHLHE41,
BPI, BST1, C2, C3AR1, CBFA2T2, CCL2, CD163, CD177, CD200R1, CD274, CD48, CD68, CDA, CDH23, CEACAM1, CEACAM6, CEACAM8, CEBPE, CELF6, CFAP69, CHI3L1, CHST15, CLC, CLEC17A, CLEC4A,
CMKLR1, COL8A1, COLEC12, CPNE2, CREB5, CRH, CTSB, CTSD, CTSL, CTSS, CXCL1, CXCL16, CXCL2, CYBB, CYP46A1, CYP4F3, CYTH1, DAB2, DEFA1, DEFA1B, DEFA3, DEFA4, DNASE2, DOCK6, DOK3,
DYSF, E2F2, EIF1AD, ELANE, ELL2, EML4, EMP1, ERG, FAM157A, FCGR3A, FCRL1, FFAR2, FKBP15, FLT1, FMN1, FNIP2, FOLR3, FPR1, FPR2, GAPT, GBA1, GCA, GFOD1, GIMAP4, GIMAP7,
GIMAP8, GLRX, GNG10, GRIP2, HEXD, HFE, HLA-V, HMGB1P3, HP, ID1, ID3, IER5L, IFI30, IGSF6, IL1RN, IL22RA2, IL4R, IRAG1, ITGAM, ITGAX, JAKMIP2, KCNE1, KCNMA1, KCTD12, KLF2,
LILRA6, LILRB2, LIN7A, LPGAT1, LRP6, LTA4H, LTF, LYPD5, MAFB, MARCKS, MARCO, MCEMP1, MED11, MERTK, MGAM, MGAT1, MIA2, MIPOL1, MLKL, MLXIPL, MMP8, MS4A3, MSRB1, MTATP6P1, MTHFS,
NAGK, NBPF1, NCF2, NDRG4, NFAT5, NFKBIA, NPC1, NPC2, NPL, NRP2, OCRL, OLFM4, ORM1, P2RY13, PADI2, PADI4, PALLD, PDE4B, PGA4, PIK3AP1, PILRA, PIM1, PIM3, PLA2G7, PLCL2,
PLXNA2, PRAM1, PRTN3, PSAP, PTPRM, QPCT, RAB20, RASGRP3, RBM47, RBP7, RETN, REXO1L1P, RGL4, RHBDF2, RNF141, RP11-206L10.2, RP11-331G2.6, RP11-346I3.2, RUBCNL, S100A12, S100A8, S100P, SAT2, SBF2, SCARB2,
SDC4, SEC61G, SELL, SEMA3A, SERINC5, SGK1, SIGLEC16, SIGLEC5, SIGLEC8, SLAMF8, SLC35F6, SLC6A16, SLC7A7, SLC7A8, SLCO2B1, SLPI, SOAT1, SOD2, SORT1, SOST, SPINK9, SPIRE1, SPP1, SPTLC3, STX3,
SYNE1, TBC1D2, TBC1D8B, THEMIS2, TLN2, TLNRD1, TLR4, TLR5, TMEM165, TMEM236, TMEM37, TMEM92, TNFRSF1A, TNFSF13, TNS3, TRGC1, TRIB1, TRIM71, TSPAN14, USF2, VNN2, VSIG4, WSB1, ZEB1, ZNF471

Gene set: Cord Susceptible Mll-Af4 Translocations GSE148714 1
Study: GSE148714
